Gene set: GSE227891_2_v_3_ethanol_mouse
Species: Mus musculus (genes given as human orthologs)
Database: Harmonizome dataset RummaGEO Drug Perturbation Signatures
Description: astrocyte control input cortex cell line primary culture b6 fvb tg(aldh1l1 egfp/rpl10a)jd130htz/j fraction vs astrocyte ethanol input cortex cell line primary culture b6 fvb tg(aldh1l1 egfp/rpl10a)jd130htz/j fraction (RummaGEO, )
Study: GSE227891
Link: https://rummageo.com/term-search?q=GSE227891
Set type: drug perturbation
Association: gene-drug perturbation associations by differential expression of gene following drug perturbation
Measurement: gene expression by RNA-seq

Increased expression (437):
NFASC, DZIP1, IDUA, PCMTD2, RNF38, ESPN, GMNN, WHRN, DIRAS2, OGT, REEP1, DENND5A, TMEM132B, AKAP10, ADAT2, ABCD2, TSHZ3, CALHM5, SCARB2, DBP, CNPPD1, FMN2, POGK, EOGT, CERCAM,
PDGFD, KCNAB1, NDRG4, CYRIA, NRP1, MDGA1, JMY, HDAC6, TMEM43, LRP5, SLC38A3, BMPR2, GLB1, ERCC5, CRYZ, PPP2R5C, SLC17A5, MBTPS1, ARL14EP, SLC31A2, RAI2, LRRC1, CIZ1, DENND11, NR1D2,
TP53INP1, PTGR3, PNMA8B, KLHL26, CCNG1, NPTXR, YPEL4, RETREG2, PLD3, B4GALT7, LRATD1, ACAP2, GNA12, ID2, CRLF1, MDM2, HAPLN4, PROCR, PAN3, EFR3A, SNX14, GPBP1L1, FTL, ACAA2, CTDSP2,
SLC25A12, INSL3, DUSP15, VKORC1L1, FBXO31, KDM5B, P2RX4, NRXN2, YPEL2, SLC48A1, NR1D1, ARRDC3, AP5M1, QSER1, EXT2, SPART, NR2C2, ZFAND6, FAM234A, EIF2AK3, REPS2, SLC16A6, TRPM4, B4GALNT1, ATG12,
EDEM2, SPAST, PTPRU, IDNK, PTEN, TSC22D1, DDX43, FZD1, MYO5A, RARRES1, RNF217, ELK3, COL4A6, PAMR1, AGBL3, TUSC3, ZNF496, MAFA, TMEM106C, MIER1, MARCHF2, CLIP4, GXYLT1, TCP11L2, IGSF8,
DNAJC28, EFR3B, PKIA, ZDHHC24, PCED1B, ESD, FCHSD2, MB21D2, ATG2B, SESN2, ARHGAP12, YAP1, TMEM18, FKBP14, PIK3IP1, DOK3, EZH1, IP6K1, SLC6A8, TMEM255A, TMC6, BBS4, FGFR1OP2, BNIP3, LOX,
H1-0, LPIN1, CPQ, BTG1, STARD10, BCL6, TCN2, CASKIN1, ZNF644, HOOK2, TMEM219, DDIT3, GFRA1, EDRF1, XPO1, RAVER2, TCEANC, INSR, NR3C1, PCTP, FBXO32, SELENOI, RUNDC3A, PCBP2, SLC30A4,
GLIPR1, HERPUD1, SLC3A2, BACE1, C1GALT1, SCN3B, ACSL6, NWD1, CAMK1D, ANKH, DENND1A, PHF3, SLC38A2, LRRC58, ALG2, RGS9, PTBP2, LVRN, SESN1, CNTN1, TMEM47, IFNGR1, DDX28, HECA, NPR2,
DERL2, ANTXR1, POFUT3, SUSD4, FKBP9, SNX9, STRADB, TBC1D14, PTCD1, SORT1, TLCD1, ATF5, GOLM2, LRRC28, PRRX1, ELAC1, CLSTN1, GCLC, MOGS, TMEM86A, PAPOLG, KLHL22, CADM2, SLC24A2, SOD1,
HDAC11, PRXL2C, PPP3CA, ULK2, USP3, ZC3H6, TTC33, GM2A, TKTL1, KIAA0319L, MAPK8IP1, DAPK1, SLX1A, SYNGR1, MGST1, CTSF, HEXB, LYNX1, TMCC2, PSEN1, DEXI, ARSA, GLG1, SLC6A6, CCDC163,
SLC45A2, LPIN2, STIM1, YEATS4, BHLHE40, TGIF1, ANK2, SLC16A9, FXR1, ENTPD5, ARAP2, PPT1, BBX, EDIL3, ASTN1, GPR75, OGA, SLC43A2, NCAN, AGPAT4, AHCYL2, STOM, MRPL34, PON2, FAABTP,
ZSCAN29, GGTA1, ATP8A1, CBFB, FGF17, OS9, TXNIP, PDZRN3, WDR55, KIZ, GPNMB, C20orf202, PPP2R2C, EDNRB, MINK1, DUSP11, TTC3, ZNF365, PPIB, SPRED1, UNC5C, SMIM13, MACO1, GCLM, SLC37A3,
WASL, SEL1L, RNF130, OSTM1, TJP3, ANO3, SVIP, TXNDC16, ARHGAP35, TRIM32, PPM1L, ERO1B, EPDR1, TMEM132A, SYN1, GPR153, PODXL2, CROT, PCMTD1, RPS27A, LRIG1, CEP19, CAMK2N1, LGMN, CCNI,
TTLL2, NDRG3, SACK1G, PHLDA3, PCDHGA4, SNRNP48, CD226, ITGB8, ZNF3, ENPP5, MFGE8, ABHD13, CADPS2, DSTYK, ZBTB41, EI24, EXD2, SLC25A18, DPAGT1, EPHX1, GRIA3, CHPT1, PTDSS1, CDH2, SLC68A1,
PNRC1, OSBPL8, MYSM1, GAREM1, MAML3, SLC9D1, ITFG1, CMTM6, GDPGP1, RGL1, DHRS7, FAM234B, SPARCL1, TGFB2, ERP44, RAD51D, KIF1B, ATRNL1, PLXDC2, GLS, MAN2B1, ARL6IP1, IMPACT, SEC61A1, UNC119,
SESN3, TRAF4, PIGV, ADCY2, CCSER2, MATN2, NXPH1, TKFC, GPR108, ADNP2, CRKL, NPC1, POLR3GL, SUPT4H1, CIB2, CD1D, PIGS, PSME4, TMEM38A, SRXN1, GRAMD2B, BMI1, RFTN2, KDELR1, PCYOX1,
MAGI2, CCPG1, PYGB, CRISPLD2, KDM6A, PRKAB1, TMEM50A, HGSNAT, BCAN, PLTP, AMZ2, SORL1, TTC23, TMEM127, GPRASP2, SUSD6, GLRB, PROS1, NICN1, APLP1, CAMK2B, SCN7A, SLC2A1, SLC5A3, RTN3,
DNAJB13, UHRF2, RHOQ, REPS1, PSAP, TMOD2, GAA, ANO6, GADD45A, COL4A5, SORD, PKD2

Decreased expression (581):
ABCF1, ABLIM1, ACAD9, ACAN, ACIN1, ACOT7, ACOX1, ACTA2, ACTB, ACTG1, ACTN1, ACTR1A, ACTR3, ADAM15, ADAMTS1, ADCY1, ADH5, ADM, AFAP1L2, AIF1L, AK3, AKAP5, AKIP1, AKR1A1, AKT2,
ALDH7A1, ALG8, AMOTL2, ANAPC15, ANLN, ANP32A, ANP32B, ANP32E, ANXA2, ANXA3, ANXA5, ANXA6, AP1S1, ARCN1, ARF1, ARF3, ARHGAP22, ARHGDIA, ARL2, ARLN, ARPC2, ARPC4, ARPIN, ARSI, ASF1B,
ATAT1, ATE1, ATF6B, ATG3, ATP2B4, ATP5F1B, ATP5MC1, ATP5MC3, ATP5PF, ATP6AP1, ATP6V0A2, ATP6V0C, AURKA, AURKAIP1, AZIN1, BABAM2, BANF1, BEX3, BMS1, BPNT1, BRCA1, BUB1, C18orf32, C1orf146, C1orf198,
C5, CALD1, CALM3, CAMK1, CAPN6, CAPNS1, CAPZA1, CASQ1, CAVIN1, CAVIN3, CCAR1, CCL2, CCND1, CCND3, CCNE2, CCT3, CCT6A, CCT8, CDC42EP1, CDCA5, CDK11B, CDK16, CDK4, CENPE, CEP41,
CFAP45, CFL1, CHMP2A, CHTOP, CKAP5, CKS1B, CLBA1, CLDN24, CLIC1, CLTB, CNN1, CNN2, CNN3, COBL, COL18A1, COMMD10, COMT, CORO1C, COTL1, COX4I1, COX6A1, COX6C, COX7B, CPLX2, CPLX3,
CRIP2, CRNKL1, CRPPA, CRYAB, CRYGS, CSRP1, CSTB, CSTF2, CTNNA1, CTPS1, CTTN, CXXC1, CYB5R3, CYC1, DDA1, DDAH1, DDX23, DDX24, DDX39A, DDX39B, DDX46, DHCR24, DHPS, DHRS1, DHX37,
DHX9, DNA2, DNAAF5, DNMT1, DNPH1, DPP7, EAPP, EBNA1BP2, EEF1E1, EEF1G, EFEMP2, EHD1, EHD2, EIF2S1, EIF2S3, EIF3B, EIF4A1, EIF4G1, EIF5A, EIF6, ELOB, EMC8, EML4, ENAH, EPB41L2,
ESCO2, ETF1, ETFB, EWSR1, EXOSC10, EZR, F2R, FADS2, FAM217B, FAM43A, FARP1, FBL, FBXW8, FDFT1, FDPS, FGD3, FHL2, FIGNL1, FIP1L1, FKBP1A, FKBP8, FLII, FOXD3, FOXM1, FSCN1,
FTSJ3, FUS, G3BP1, GANAB, GAPDH, GAR1, GARS1, GCSH, GDI1, GET3, GPATCH4, GPS1, GTF2F1, H2AZ2, HCFC1R1, HDGF, HEMK2, HIGD1A, HIRIP3, HNRNPA1, HNRNPA2B1, HNRNPA3, HNRNPAB, HNRNPD, HNRNPK,
HNRNPM, HOPX, HOXC9, HSD17B4, HSD17B7, HSPA4, HSPA8, HSPA9, HTRA2, IDH2, IFT43, IGFBP5, IGFBPL1, IK, ILK, IMMT, IMP4, INTU, IPO4, IPO9, IRAG1, KAT2B, KCNE5, KCTD10, KCTD17,
KHDRBS1, KIF2C, KIF4A, KIFBP, KLHDC7A, KLHL6, KPNA2, KPNB1, LAMTOR1, LARP7, LASP1, LCTL, LDLR, LGALS1, LIG1, LMNA, LMNB1, LMOD1, LONP2, LRP2, LRRC42, LRRC59, LSM8, LTV1, LUC7L,
M6PR, MAD2L1, MAFF, MAJIN, MAPK7, MAPRE1, MCM10, MCM2, MCM3, MCM4, MCM5, MCM6, MCM7, MCM8, MCRIP2, MDC1, MDH2, MED28, METTL22, MICOS10, MKI67, MLF2, MMACHC, MOV10, MPV17L2,
MRPL17, MRPL39, MRPL41, MRPL46, MRPL54, MRPL57, MRPL58, MRPS6, MSMP, MSRA, MSTO1, MTA2, MTAP, MTCH1, MTCH2, MTHFD1, MTHFR, MVK, MVP, MYC, MYEF2, MYH11, MYH9, MYL6, MYL9,
MYO1C, NAALADL1, NAGK, NCAPD2, NDUFA13, NDUFA2, NDUFA9, NDUFB7, NDUFB8, NECAB2, NECTIN2, NEIL3, NEK6, NES, NEXN, NID2, NIFK, NKD1, NKX6-3, NMNAT3, NMT1, NOP56, NOP58, NPM3, NPR3,
NRM, NSFL1C, NSUN2, NUAK1, NUAK2, NUF2, NUP93, OPA3, ORC6, OXCT1, PA2G4, PAK4, PALLD, PALM3, PARP3, PARPBP, PARVA, PATJ, PCDHA3, PCLAF, PCNA, PCP4L1, PDE1A, PDLIM2, PDLIM7,
PDPN, PDZD11, PEA15, PEBP1, PEPD, PEX19, PFDN1, PFN1, PGAM1, PHGDH, PIK3CB, PITPNA, PKM, PKMYT1, PLAC9, PLCD4, PLCXD1, PLIN4, PLK1, PMF1, PMPCA, PNO1, POLDIP3, POLE3, PPA1,
PPIA, PPM1G, PPME1, PPP1CA, PPRC1, PRC1, PRDX3, PRDX5, PRMT1, PRMT7, PROSER2, PRPF3, PRPF8, PRSS48, PRUNE2, PSAT1, PSMB10, PSMB6, PSMB7, PSMC4, PSMD13, PSME3, PSPC1, PTTG1IP, PUF60,
PUM3, PWWP3B, PXMP2, RAB1B, RAB5C, RAD51, RALB, RANBP1, RANGAP1, RASGRP3, RASSF2, RCAN2, RCC2, RGS16, RGS8, RHOJ, RIN1, RIOK1, RND1, RNF4, RNFT2, RNH1, RPS28, RRAS2, RRM1,
RRM2, RRS1, S100A11, S100A16, SAE1, SAMHD1, SAP18, SASS6, SELENOH, SEMA7A, SEPTIN11, SEPTIN9, SERF2, SF1, SF3B2, SF3B4, SFPQ, SH3BP5L, SH3RF1, SHMT1, SI, SLC10A3, SLC18A1, SLC25A10, SLC25A3,
SLC34A2, SLC43A3, SLCO1C1, SMARCA4, SMARCC1, SMARCD3, SMC3, SMTN, SMYD2, SNAP47, SNRNP70, SNRPD1, SNX17, SORBS1, SORBS3, SPACA5, SPAG7, SPATA33, SPATC1L, SPEG, SRCAP, SRRT, SRSF1, SRSF3, SSC5D,
SSR2, STARD4, STIP1, STMN1, SUCLG1, SYDE1, SYT13, TACC3, TAF15, TAGLN, TAGLN2, TCEAL5, TCEAL8, TCEAL9, TCHH, TCOF1, TDG, TEC, TENT5B, TGFB1I1, THBS1, THYN1, TIMM17A, TIMM50, TINAGL1,
TKT, TLN1, TMED1, TMEM147, TMEM223, TMPO, TMSB10, TNFAIP1, TNFRSF12A, TOM1, TOMM40, TOMM6, TOP2A, TOPBP1, TP53, TPI1, TPM1, TPM2, TPM3, TPM4, TRIOBP, TSLIG3A, TSR2, TUBA1A, TUBA1B,
TUBB6, TXN2, U2AF1, UBE2N, UBE2S, UCHL3, UHRF1, ULBP1, UMPS, UQCRQ, USP5, VAPA, VCL, VCP, VPS52, WDR1, WDR62, WDR81, XAB2, XPO5, XYLT1, YBX3, YIF1B, YWHAE, YWHAZ,
ZC3H13, ZMYM3, ZNF804B, ZRSR2, ZSWIM1, ZSWIM8
